Gene list: BRD-K04887706_AKT-inhibitor-1-2_MCF10A_24_h_10_um
Species: Homo sapiens
Database: Harmonizome dataset LINCS L1000 CMAP Signatures of Differentially Expressed Genes for Small Molecules
Set type: small molecule perturbation
Association: gene-small molecule associations by differential expression of gene following small molecule perturbation
Measurement: gene expression by L1000 assay

Increased expression (136):
- 1060P11.3
- ABCC3 (ATP binding cassette subfamily C member 3)
- ACAT2 (acetyl-CoA acetyltransferase 2)
- ACLY (ATP citrate lyase)
- ADH1B (alcohol dehydrogenase 1B (class I), beta polypeptide)
- ADIRF (adipogenesis regulatory factor)
- AGR2 (anterior gradient 2, protein disulphide isomerase family member)
- AKR1B10 (aldo-keto reductase family 1 member B10)
- AREG (amphiregulin)
- ARMCX1 (armadillo repeat containing X-linked 1)
- ARMCX2 (armadillo repeat containing X-linked 2)
- AUTS2 (activator of transcription and developmental regulator AUTS2)
- BEX1 (brain expressed X-linked 1)
- BHLHE40 (basic helix-loop-helix family member e40)
- BTG1 (BTG anti-proliferation factor 1)
- C14orf132 (chromosome 14 open reading frame 132)
- CAMK2N1 (calcium/calmodulin dependent protein kinase II inhibitor 1)
- CCNG2 (cyclin G2)
- CD52 (CD52 molecule)
- CEACAM5 (CEA cell adhesion molecule 5)
- CEACAM6 (CEA cell adhesion molecule 6)
- CHIC2 (cysteine rich hydrophobic domain 2)
- CLIC5 (CLIC family member 5)
- CMAHP (cytidine monophospho-N-acetylneuraminic acid hydroxylase, pseudogene)
- COCH (cochlin)
- COL10A1 (collagen type X alpha 1 chain)
- CPA3 (carboxypeptidase A3)
- CRIP1 (cysteine rich protein 1)
- CST3 (cystatin C)
- CTSB (cathepsin B)
- CYP51A1 (cytochrome P450 family 51 subfamily A member 1)
- DBI (diazepam binding inhibitor, acyl-CoA binding protein)
- DHCR24 (24-dehydrocholesterol reductase)
- DHCR7 (7-dehydrocholesterol reductase)
- DKK3 (dickkopf Wnt signaling pathway inhibitor 3)
- DMTF1 (cyclin D binding myb like transcription factor 1)
- DNAJB2 (DnaJ heat shock protein family (Hsp40) member B2)
- DNAJB9 (DnaJ heat shock protein family (Hsp40) member B9)
- DNAJC6 (DnaJ heat shock protein family (Hsp40) member C6)
- DUSP5 (dual specificity phosphatase 5)
- DUSP6 (dual specificity phosphatase 6)
- EBP (EBP cholestenol delta-isomerase)
- EFS (embryonal Fyn-associated substrate)
- EGR1 (early growth response 1)
- EIF1AY (eukaryotic translation initiation factor 1A Y-linked)
- FADS1 (fatty acid desaturase 1)
- FADS2 (fatty acid desaturase 2)
- FBLN1 (fibulin 1)
- FCGRT (Fc gamma receptor and transporter)
- FDFT1 (farnesyl-diphosphate farnesyltransferase 1)
- FDPS (farnesyl diphosphate synthase)
- FEZ1 (fasciculation and elongation protein zeta 1)
- FGFR4 (fibroblast growth factor receptor 4)
- FGG (fibrinogen gamma chain)
- FN1 (fibronectin 1)
- FOLR1 (folate receptor alpha)
- GAS6 (growth arrest specific 6)
- GLRX (glutaredoxin)
- GPX3 (glutathione peroxidase 3)
- GPX4 (glutathione peroxidase 4)
- GSN (gelsolin)
- GUSBP3 (GUSB pseudogene 3)
- H2BC5 (H2B clustered histone 5)
- HMGCR (3-hydroxy-3-methylglutaryl-CoA reductase)
- HMGCS1 (3-hydroxy-3-methylglutaryl-CoA synthase 1)
- HMOX1 (heme oxygenase 1)
- HOPX (HOP homeobox)
- IDI1 (isopentenyl-diphosphate delta isomerase 1)
- IDS (iduronate 2-sulfatase)
- IGFBP7 (insulin like growth factor binding protein 7)
- IGKV4-1 (immunoglobulin kappa variable 4-1)
- INSIG1 (insulin induced gene 1)
- ITGBL1 (integrin subunit beta like 1)
- KRT19 (keratin 19)
- LBH (LBH regulator of Wnt signaling pathway)
- LDLR (low density lipoprotein receptor)
- LDOC1 (LDOC1 regulator of NFKB signaling)
- LEPROT (leptin receptor overlapping transcript)
- LSS (lanosterol synthase)
- LXN (latexin)
- MAGED2 (MAGE family member D2)
- MCOLN1 (mucolipin TRP cation channel 1)
- MGST3 (microsomal glutathione S-transferase 3)
- MMD (monocyte to macrophage differentiation associated)
- MSMO1 (methylsterol monooxygenase 1)
- MYO1D (myosin ID)
- NPC1 (NPC intracellular cholesterol transporter 1)
- NPC2 (NPC intracellular cholesterol transporter 2)
- NPR3 (natriuretic peptide receptor 3)
- NT5E (5'-nucleotidase ecto)
- OPN3 (opsin 3)
- OPTN (optineurin)
- PAPSS2 (3'-phosphoadenosine 5'-phosphosulfate synthase 2)
- PEG10 (paternally expressed 10)
- PNPLA3 (patatin like domain 3, 1-acylglycerol-3-phosphate O-acyltransferase)
- PROM1 (prominin 1)
- PTK2B (protein tyrosine kinase 2 beta)
- PTN (pleiotrophin)
- RAB5B (RAB5B, member RAS oncogene family)
- RABAC1 (Rab acceptor 1)
- RAP2A (RAP2A, member of RAS oncogene family)
- RBP4 (retinol binding protein 4)
- RGCC (regulator of cell cycle)
- RPS4Y1 (ribosomal protein S4 Y-linked 1)
- SAT1 (spermidine/spermine N1-acetyltransferase 1)
- SC5D (sterol-C5-desaturase)
- SCD (stearoyl-CoA desaturase)
- SCNN1A (sodium channel epithelial 1 subunit alpha)
- SCYL3 (SCY1 like pseudokinase 3)
- SDC4 (syndecan 4)
- SELENOP (selenoprotein P)
- SERF2 (small EDRK-rich factor 2)
- SFTPA2 (surfactant protein A2)
- SFTPB (surfactant protein B)
- SFTPC (surfactant protein C)
- SFXN3 (sideroflexin 3)
- SH3BGRL3 (SH3 domain binding glutamate rich protein like 3)
- SHANK2 (SH3 and multiple ankyrin repeat domains 2)
- SLC16A2 (solute carrier family 16 member 2)
- SLC1A1 (solute carrier family 1 member 1)
- SLC2A10 (solute carrier family 2 member 10)
- SMPDL3A (sphingomyelin phosphodiesterase acid like 3A)
- SPRR1B (small proline rich protein 1B)
- SQLE (squalene epoxidase)
- SQSTM1 (sequestosome 1)
- STXBP1 (syntaxin binding protein 1)
- TM4SF1 (transmembrane 4 L six family member 1)
- TMC5 (transmembrane channel like 5)
- TSC22D3 (TSC22 domain family member 3)
- TSPAN13 (tetraspanin 13)
- TUBA1A (tubulin alpha 1a)
- VAT1 (vesicle amine transport 1)
- WDR45 (WD repeat domain 45)
- WIPI1 (WD repeat domain, phosphoinositide interacting 1)
- XBP1 (X-box binding protein 1)
- ZNF91 (zinc finger protein 91)

Decreased expression (66):
- ADRB2 (adrenoceptor beta 2)
- ASF1B (anti-silencing function 1B histone chaperone)
- BIRC5 (baculoviral IAP repeat containing 5)
- BLMH (bleomycin hydrolase)
- BUB1 (BUB1 mitotic checkpoint serine/threonine kinase)
- CCNA2 (cyclin A2)
- CDC25A (cell division cycle 25A)
- CDCA3 (cell division cycle associated 3)
- CDK1 (cyclin dependent kinase 1)
- CENPA (centromere protein A)
- CEP55 (centrosomal protein 55)
- CIAPIN1 (cytokine induced apoptosis inhibitor 1)
- COL3A1 (collagen type III alpha 1 chain)
- CSE1L (chromosome segregation 1 like)
- CXCL8 (C-X-C motif chemokine ligand 8)
- DKC1 (dyskerin pseudouridine synthase 1)
- DLGAP5 (DLG associated protein 5)
- EMX2 (empty spiracles homeobox 2)
- FEN1 (flap structure-specific endonuclease 1)
- GYG1 (glycogenin 1)
- H2AX (H2A.X variant histone)
- H4C3 (H4 clustered histone 3)
- HLA-DQA1 (major histocompatibility complex, class II, DQ alpha 1)
- HLA-DQB1 (major histocompatibility complex, class II, DQ beta 1)
- HMGB2 (high mobility group box 2)
- HMMR (hyaluronan mediated motility receptor)
- HSPA14 (heat shock protein family A (Hsp70) member 14)
- ID4 (inhibitor of DNA binding 4)
- IFRD2 (interferon related developmental regulator 2)
- KCNE4 (potassium voltage-gated channel subfamily E regulatory subunit 4)
- KIF14 (kinesin family member 14)
- KIF20A (kinesin family member 20A)
- LBR (lamin B receptor)
- LDHB (lactate dehydrogenase B)
- LTF (lactotransferrin)
- MCM10 (minichromosome maintenance 10 replication initiation factor)
- MECOM (MDS1 and EVI1 complex locus)
- MMP7 (matrix metallopeptidase 7)
- NEIL3 (nei like DNA glycosylase 3)
- NEK2 (NIMA related kinase 2)
- NIBAN1 (niban apoptosis regulator 1)
- NUSAP1 (nucleolar and spindle associated protein 1)
- PARP2 (poly(ADP-ribose) polymerase 2)
- PBK (PDZ binding kinase)
- PDLIM3 (PDZ and LIM domain 3)
- PLAT (plasminogen activator, tissue type)
- PLK1 (polo like kinase 1)
- POLE2 (DNA polymerase epsilon 2, accessory subunit)
- POSTN (periostin)
- PPP1R1A (protein phosphatase 1 regulatory inhibitor subunit 1A)
- PRC1 (protein regulator of cytokinesis 1)
- PSAT1 (phosphoserine aminotransferase 1)
- PSMB9 (proteasome 20S subunit beta 9)
- PTTG1 (PTTG1 regulator of sister chromatid separation, securin)
- RFC3 (replication factor C subunit 3)
- RRM2 (ribonucleotide reductase regulatory subunit M2)
- S100A8 (S100 calcium binding protein A8)
- SMAD1 (SMAD family member 1)
- SMC2 (structural maintenance of chromosomes 2)
- SRGN (serglycin)
- TOP2A (DNA topoisomerase II alpha)
- TYMS (thymidylate synthetase)
- UBE2S (ubiquitin conjugating enzyme E2 S)
- WNT5A (Wnt family member 5A)
- YKT6 (YKT6 vesicular SNARE protein)
- ZWINT (ZW10 interacting kinetochore protein)
